Organism: Homo sapiens
Source: Enrichr library LINCS L1000 Chem Pert
Set type: genes differentially expressed after treatment with a drug or compound
Resource: https://clue.io/

Up-regulated or higher (11):
- EIF1AX (eukaryotic translation initiation factor 1A X-linked)
- NREP (neuronal regeneration related protein)
- GOLGA1 (golgin A1)
- APOE (apolipoprotein E)
- KIF5C (kinesin family member 5C)
- BSPRY (B-box and SPRY domain containing)
- C6orf62 (chromosome 6 open reading frame 62)
- EPAS1 (endothelial PAS domain protein 1)
- EFCAB11 (EF-hand calcium binding domain 11)
- ITGA2 (integrin subunit alpha 2)
- GTF2E2 (general transcription factor IIE subunit 2)

Down-regulated or lower (17):
- BLMH (bleomycin hydrolase)
- CREBBP (CREB binding lysine acetyltransferase)
- COPS2 (COP9 signalosome subunit 2)
- ACTL7A (actin like 7A)
- ZSCAN12 (zinc finger and SCAN domain containing 12)
- PPP1R14B (protein phosphatase 1 regulatory inhibitor subunit 14B)
- KIRREL1 (kirre like nephrin family adhesion molecule 1)
- CNOT7 (CCR4-NOT transcription complex subunit 7)
- ATF1 (activating transcription factor 1)
- PNMA2 (PNMA family member 2)
- ZYX (zyxin)
- IFNA2 (interferon alpha 2)
- CHRNA5 (cholinergic receptor nicotinic alpha 5 subunit)
- ZSCAN16 (zinc finger and SCAN domain containing 16)
- ASAP3 (ArfGAP with SH3 domain, ankyrin repeat and PH domain 3)
- ZZEF1 (zinc finger ZZ-type and EF-hand domain containing 1)
- SH3BP5 (SH3 domain binding protein 5)

Gene list: CPC009 PC3 6H-BRD-K03829970-10.0
